Organism: Homo sapiens
Source: Harmonizome dataset Carcinogenome Chemical Perturbation Carcinogenicity Signatures
Set type: small molecule perturbation
Association: gene-small molecule perturbation associations by differential expression of gene following small molecule perturbation
Measurement: gene expression by L1000 assay

Increased expression (47):
- CSK (C-terminal Src kinase)
- NOTCH1 (notch receptor 1)
- INPP4B (inositol polyphosphate-4-phosphatase type II B)
- NR1H2 (nuclear receptor subfamily 1 group H member 2)
- GSTZ1 (glutathione S-transferase zeta 1)
- LCN2 (lipocalin 2)
- ANO10 (anoctamin 10)
- BACE2 (beta-secretase 2)
- RPP38 (ribonuclease P/MRP subunit p38)
- EPHB2 (EPH receptor B2)
- E2F2 (E2F transcription factor 2)
- ADRB2 (adrenoceptor beta 2)
- ST3GAL5 (ST3 beta-galactoside alpha-2,3-sialyltransferase 5)
- P4HTM (prolyl 4-hydroxylase, transmembrane)
- PPARG (peroxisome proliferator activated receptor gamma)
- CYCS (cytochrome c, somatic)
- NOSIP (nitric oxide synthase interacting protein)
- HOXA10 (homeobox A10)
- SNAP25 (synaptosome associated protein 25)
- CCL2 (C-C motif chemokine ligand 2)
- GPATCH8 (G-patch domain containing 8)
- SMARCD2 (SWI/SNF related BAF chromatin remodeling complex subunit D2)
- FZD7 (frizzled class receptor 7)
- CRK (CRK proto-oncogene, adaptor protein)
- CHN1 (chimerin 1)
- MOK (MOK protein kinase)
- HSPA1A (heat shock protein family A (Hsp70) member 1A)
- GATA3 (GATA binding protein 3)
- TIAM1 (TIAM Rac1 associated GEF 1)
- IKZF1 (IKAROS family zinc finger 1)
- SASH3 (SAM and SH3 domain containing 3)
- PMM2 (phosphomannomutase 2)
- ADAM10 (ADAM metallopeptidase domain 10)
- TLR4 (toll like receptor 4)
- ARHGEF10L (Rho guanine nucleotide exchange factor 10 like)
- STXBP2 (syntaxin binding protein 2)
- PCDHB11 (protocadherin beta 11)
- LY86 (lymphocyte antigen 86)
- SMIM40 (small integral membrane protein 40)
- BTG2 (BTG anti-proliferation factor 2)
- DNMBP (dynamin binding protein)
- NACC2 (NACC family member 2)
- ZNF146 (zinc finger protein 146)
- CWC25 (CWC25 spliceosome associated protein)
- SIX1 (SIX homeobox 1)
- NFKBIE (NFKB inhibitor epsilon)
- PTK2 (protein tyrosine kinase 2)

Decreased expression (39):
DNAJA3, SLC35F2, PCNA, CTSD, GNA11, HACD3, SPDEF, RAI14, FBXO41, GLOD4, TIMELESS, PDS5A, CRYZ, SPAG4, CACNB3, SUV39H1, SYNE2, SCAND1, HMGCS1, ACTR3B, SNAP29, SEZ6L2, GTPBP8, TENT2, CTNND1,
TM4SF4, RPS26, NPTX1, DYNLT3, PAM16, ZNF500, LZTR1, CCNB1, GRB7, CDIP1, CCL3L3, GBA1, GNAS, ITFG1

Gene list: CRCGN012_HEPG2_24H:J03
trisodium 5-oxo-1-(4-sulfonatophenyl)-4-[(e)-(4-sulfonatophenyl)diazenyl]-2,5-dihydro-1h-pyrazole-3-carboxylate 5.15 um perturbation at 24 h in HEPG2 (Carcinogenome)
